LY-294002-6195
Homo sapiens, Enrichr library Old CMAP

Set type: genes differentially expressed after treatment with a drug or compound
Resource: http://www.broadinstitute.org/cmap/

Up-regulated or higher (100):
- SHB (SH2 domain containing adaptor protein B)
- CPA2 (carboxypeptidase A2)
- FGD1 (FYVE, RhoGEF and PH domain containing 1)
- VAX2 (ventral anterior homeobox 2)
- H2AC17 (H2A clustered histone 17)
- LAMP3 (lysosome associated membrane protein 3)
- EFNA4 (ephrin A4)
- KDM4B (lysine demethylase 4B)
- GDF5 (growth differentiation factor 5)
- EHD2 (EH domain containing 2)
- THAP9 (THAP domain containing 9)
- KLHL24 (kelch like family member 24)
- MSRB2 (methionine sulfoxide reductase B2)
- ABHD2 (abhydrolase domain containing 2, acylglycerol lipase)
- LTBP2 (latent transforming growth factor beta binding protein 2)
- RAB36 (RAB36, member RAS oncogene family)
- CCDC170 (coiled-coil domain containing 170)
- DIAPH2 (diaphanous related formin 2)
- LRCH4 (leucine rich repeats and calponin homology domain containing 4)
- STAB2 (stabilin 2)
- SPPL2B (signal peptide peptidase like 2B)
- H2BC8 (H2B clustered histone 8)
- NXF2 (nuclear RNA export factor 2)
- CCL22 (C-C motif chemokine ligand 22)
- BICD1 (BICD cargo adaptor 1)
- NEK9 (NIMA related kinase 9)
- ZNF444 (zinc finger protein 444)
- ZBTB20 (zinc finger and BTB domain containing 20)
- PDCD6 (programmed cell death 6)
- PCLO (piccolo presynaptic cytomatrix protein)
- RALGAPA1 (Ral GTPase activating protein catalytic subunit alpha 1)
- BBS4 (Bardet-Biedl syndrome 4)
- CD47 (CD47 molecule)
- RASAL2 (RAS protein activator like 2)
- SLC12A4 (solute carrier family 12 member 4)
- NPPA (natriuretic peptide A)
- CEP135 (centrosomal protein 135)
- NDOR1 (NADPH dependent diflavin oxidoreductase 1)
- TRIM36 (tripartite motif containing 36)
- BTF3P11 (basic transcription factor 3 pseudogene 11)
- FCAR (Fc alpha receptor)
- ARHGEF16 (Rho guanine nucleotide exchange factor 16)
- RIBC2 (RIB43A domain with coiled-coils 2)
- OPTN (optineurin)
- N4BP2L2 (NEDD4 binding protein 2 like 2)
- CD79B (CD79b molecule)
- PPP1R12B (protein phosphatase 1 regulatory subunit 12B)
- SMIM14 (small integral membrane protein 14)
- IQSEC1 (IQ motif and Sec7 domain ArfGEF 1)
- ADCK2 (aarF domain containing kinase 2)
- WWOX (WW domain containing oxidoreductase)
- GNAT2 (G protein subunit alpha transducin 2)
- BMP8B (bone morphogenetic protein 8b)
- PLD3 (phospholipase D family member 3)
- OR2S2 (olfactory receptor family 2 subfamily S member 2)
- ERC1 (ELKS/RAB6-interacting/CAST family member 1)
- H2AC6 (H2A clustered histone 6)
- CYLD (CYLD lysine 63 deubiquitinase)
- EFR3B (EFR3 homolog B)
- KCNJ5 (potassium inwardly rectifying channel subfamily J member 5)
- SERPINI1 (serpin family I member 1)
- CNOT4 (CCR4-NOT transcription complex subunit 4)
- NOP14-AS1 (NOP14 antisense RNA 1)
- ZNF440 (zinc finger protein 440)
- SPDEF (SAM pointed domain containing ETS transcription factor)
- QPCTL (glutaminyl-peptide cyclotransferase like)
- OPRL1 (opioid related nociceptin receptor 1)
- MOXD1 (monooxygenase DBH like 1)
- TSBP1 (testis expressed basic protein 1)
- PCSK5 (proprotein convertase subtilisin/kexin type 5)
- HAMP (hepcidin antimicrobial peptide)
- TNKS (tankyrase)
- H2BC5 (H2B clustered histone 5)
- VPS13B (vacuolar protein sorting 13 homolog B)
- TP63 (tumor protein p63)
- BTRC (beta-transducin repeat containing E3 ubiquitin protein ligase)
- PTCRA (pre T cell antigen receptor alpha)
- ZNF44 (zinc finger protein 44)
- CASP10 (caspase 10)
- ITIH5 (inter-alpha-trypsin inhibitor heavy chain 5)
- LAMA4 (laminin subunit alpha 4)
- H3C10 (H3 clustered histone 10)
- ZER1 (zyg-11 related cell cycle regulator)
- BIRC3 (baculoviral IAP repeat containing 3)
- H2AC14 (H2A clustered histone 14)
- H2AC8 (H2A clustered histone 8)
- FGFR1 (fibroblast growth factor receptor 1)
- HROB (homologous recombination factor with OB-fold)
- MBNL2 (muscleblind like splicing regulator 2)
- CAPN9 (calpain 9)
- PPIL2 (peptidylprolyl isomerase like 2)
- TRIM23 (tripartite motif containing 23)
- REC8 (REC8 meiotic cohesin complex component)
- H2BC9 (H2B clustered histone 9)
- LEPR (leptin receptor)
- OTUB2 (OTU deubiquitinase, ubiquitin aldehyde binding 2)
- ZMIZ2 (zinc finger MIZ-type containing 2)
- SNPH (syntaphilin)
- KIR3DX1 (killer cell immunoglobulin like receptor, three Ig domains X1 (pseudogene))
- GALNT10 (polypeptide N-acetylgalactosaminyltransferase 10)

Down-regulated or lower (100):
- ACVR2B (activin A receptor type 2B)
- ALDH2 (aldehyde dehydrogenase 2 family member)
- ARSB (arylsulfatase B)
- ASNS (asparagine synthetase (glutamine-hydrolyzing))
- ATXN2L (ataxin 2 like)
- BATF3 (basic leucine zipper ATF-like transcription factor 3)
- BCL11A (BCL11 transcription factor A)
- BRIX1 (biogenesis of ribosomes BRX1)
- C2CD2 (C2 calcium dependent domain containing 2)
- CACNA2D3 (calcium voltage-gated channel auxiliary subunit alpha2delta 3)
- CCDC86 (coiled-coil domain containing 86)
- CCL4 (C-C motif chemokine ligand 4)
- CD1C (CD1c molecule)
- CD69 (CD69 molecule)
- CDK20 (cyclin dependent kinase 20)
- CHAC1 (ChaC glutathione specific gamma-glutamylcyclotransferase 1)
- CTH (cystathionine gamma-lyase)
- CTSG (cathepsin G)
- CUX2 (cut like homeobox 2)
- DDN (dendrin)
- DHRS9 (dehydrogenase/reductase 9)
- ECHDC2 (enoyl-CoA hydratase domain containing 2)
- EEF2KMT (eukaryotic elongation factor 2 lysine methyltransferase)
- FAM86B1 (family with sequence similarity 86 member B1 (gene/pseudogene))
- FCGR1A (Fc gamma receptor Ia)
- FOSL1 (FOS like 1, AP-1 transcription factor subunit)
- FRMD1 (FERM domain containing 1)
- GRWD1 (glutamate rich WD repeat containing 1)
- GSTCD (glutathione S-transferase C-terminal domain containing)
- GYPC (glycophorin C (Gerbich blood group))
- HOPX (HOP homeobox)
- IGFBP4 (insulin like growth factor binding protein 4)
- IL11RA (interleukin 11 receptor subunit alpha)
- IL1R2 (interleukin 1 receptor type 2)
- IL24 (interleukin 24)
- INHBE (inhibin subunit beta E)
- KBTBD11 (kelch repeat and BTB domain containing 11)
- KCNMB1 (potassium calcium-activated channel subfamily M regulatory beta subunit 1)
- KCNS1 (potassium voltage-gated channel modifier subfamily S member 1)
- KLF1 (KLF transcription factor 1)
- KLRG1 (killer cell lectin like receptor G1)
- LGR4 (leucine rich repeat containing G protein-coupled receptor 4)
- LOC100288387
- LRFN4 (leucine rich repeat and fibronectin type III domain containing 4)
- LRRC20 (leucine rich repeat containing 20)
- MPZ (myelin protein zero)
- MRM1 (mitochondrial rRNA methyltransferase 1)
- MVD (mevalonate diphosphate decarboxylase)
- NCALD (neurocalcin delta)
- NDE1 (nudE neurodevelopment protein 1)
- NOL6 (nucleolar protein 6)
- NPFFR1 (neuropeptide FF receptor 1)
- NTHL1 (nth like DNA glycosylase 1)
- ORM1 (orosomucoid 1)
- PCOLCE2 (procollagen C-endopeptidase enhancer 2)
- PDE12 (phosphodiesterase 12)
- PDZD7 (PDZ domain containing 7)
- PFAS (phosphoribosylformylglycinamidine synthase)
- PITX2 (paired like homeodomain 2)
- PLPPR3 (phospholipid phosphatase related 3)
- PRKCZ (protein kinase C zeta)
- PSAT1 (phosphoserine aminotransferase 1)
- PTDSS2 (phosphatidylserine synthase 2)
- PTPRS (protein tyrosine phosphatase receptor type S)
- PUS7 (pseudouridine synthase 7)
- PYGB (glycogen phosphorylase B)
- RASAL1 (RAS protein activator like 1)
- REXO4 (RNA exonuclease 4)
- RGS16 (regulator of G protein signaling 16)
- RHBDF1 (rhomboid 5 homolog 1)
- RHOBTB1 (Rho related BTB domain containing 1)
- RHOH (ras homolog family member H)
- SERPINB2 (serpin family B member 2)
- SLC12A9 (solute carrier family 12 member 9)
- SLC1A3 (solute carrier family 1 member 3)
- SLC25A15 (solute carrier family 25 member 15)
- SLC29A2 (solute carrier family 29 member 2)
- SLC3A2 (solute carrier family 3 member 2)
- SLC66A1 (solute carrier family 66 member 1)
- SLC7A11 (solute carrier family 7 member 11)
- SLC7A5 (solute carrier family 7 member 5)
- SLITRK5 (SLIT and NTRK like family member 5)
- SNAI1 (snail family transcriptional repressor 1)
- SPR (sepiapterin reductase)
- STC2 (stanniocalcin 2)
- TCTN1 (tectonic family member 1)
- TERT (telomerase reverse transcriptase)
- TGM5 (transglutaminase 5)
- TNNT1 (troponin T1, slow skeletal type)
- TRAC (T cell receptor alpha constant)
- TRIB3 (tribbles pseudokinase 3)
- TRPV2 (transient receptor potential cation channel subfamily V member 2)
- TWNK (twinkle mtDNA helicase)
- WDR3 (WD repeat domain 3)
- WDR62 (WD repeat domain 62)
- XBP1 (X-box binding protein 1)
- ZNF219 (zinc finger protein 219)
- ZNF667 (zinc finger protein 667)
- ZNF696 (zinc finger protein 696)
- ZNHIT2 (zinc finger HIT-type containing 2)
